HOXB7 (DataSet_01_170)
Homo sapiens, KnockTF

Method: differential expression after knockdown or knockout of a transcription factor or cofactor; direction is not given

Most changed genes, in the source's order (500):
CBY3, SYTL5, CCDC17, ELOA3P, LINC00029, OR5B21, ENAM, ALDH1A2, LOC146481, L1TD1, LOC100130855, DIPK2A, LILRB2, KCNS2, HOXB7, LOC1720, ST8SIA5, SULT1C3, TEX44, CXCL9, C1QA, NRN1, KCNIP2, HAND2-AS1, CYP11B2,
TLL1, LMOD2, TAAR9, SPINK6, IL23R, UNC93A, LOC390705, LDLRAD2, STC2, SIGLEC10, PTPRO, H4C7, CXCL10, LSMEM2, FLJ30679, CPXCR1, LOC283761, CYLC2, NPPA, CD22, HHIPL2, OR5H15, DLEC1, HSF5, CLEC4E,
CCDC62, CDRT15P1, CD226, CCL3, ROS1, FAM41C, DLX5, CLRN1, TNNT2, COLEC10, WNT9B, OR2T2, PALM2AKAP2, ANKRD1, CACNB4, CRYGB, HES3, FAM194C, DBX1, INSYN2B, ATP12A, CHCT1, GARIN1B, ABCA17P, COX7A1,
BARHL2, S1PR1, TRIM71, LPAR3, CA4, LOC91149, LINC00589, C12orf42, CAMK4, PI15, NKX2-1, SPART, CIMIP4, IL12RB2, PGR, BNIPL, POM121L4P, ERAS, CFHR5, RFX4, SNRPD3, RHO, TEX28, KBTBD8, LRRC71,
PYGM, LOC643542, CLDN18, TMEM132E, OR52B6, LOC100131067, SLC30A10, SLC22A10, SCN2B, MS4A6E, OXGR1, KLHL15, CNRIP1, RHBDL3, SNAR-B2, ASB5, MIR4453HG, RSAD2, CEBPE, CD300C, LOC283480, INE1, CPEB1, BMS1P4, DCLK3,
CXCL11, CFAP58, SEMA3D, SDK1, GPR45, HSP90AB4P, WNT8B, PIK3C2G, ASB15, CLDND2, IQCF6, VXN, RTL1, PDYN, SNORA20, AIFM3, TNNI2, DYNLRB2, TXNDC2, HEY1, OR7C1, CABCOCO1, LYZL2, OR6K3, GRAMD2B,
FBXL21P, TRH, NRROS, SNORA2B, SUPT20HL2, CFAP92, FEZF1, CRIPTO, TEKTL1, P2RY13, CLDN17, KCNAB3, CATSPERE, FAM167A, CACNA2D2, COL28A1, PNPLA1, HOXB8, LINC01548, CCL3L3, ZSCAN18, MYH11, LYPD2, FGL1, KCNQ1DN,
GSTA5, TRPC7, TBX2, GPRIN1, LOC285735, PTPRCAP, FIGLA, LOC100130301, ADGRF3, BCAM, RCSD1, CDC42EP3, SLC4A10, GSTT4, CFAP53, WNT9A, PTGDR2, RAET1E, MYL11, LOC642587, SCARNA16, NRAP, GSG1L, APCS, CLEC14A,
RASGRF2, MADCAM1, XAGE5, GNA14, PWWP3B, LOC100132077, ADAM22, FREM1, KRT79, GRXCR2, IL16, POU4F3, RPL31P11, LINC00158, PRSS35, KLF12, MYOM3, ARID3C, LOC92973, ANO6, ABCB11, LOC285768, WNT2, MAMDC2, LAMA1,
ALPP, CATSPER4, A4GNT, MPL, GNMT, LOC643733, DKFZp434J0226, FAM167B, LCT, LINC00319, HOXC11, TGM1, HTR3C, SYT14, MPO, QPCTL, FAM124A, MEP1B, DNASE1L3, APOBEC3H, RAPGEF1, XKR7, HOXC10, HCK, CD86,
PERM1, MSMB, C16orf82, PACRG, KCNN2, PKD1L1, FAT2, SERPINB10, PLPP7, ZNF470, RAD51B, CASP12, NEXN, SPDYE8, LINC00112, DNAI2, LOC644242, EDNRB, ODAD1, FLJ32224, SNORA65, BPIFC, ZBTB38, STC1, NPAP1,
SCP2D1, ARGFXP2, IZUMO1R, PDX1, KCND3, BSND, GPRIN3, CPXM2, LOC619207, LEKR1, H2AP, IHO1, LOC286186, PHKG1, PRR34, ENPP7, PAGE2B, CYP4F22, C16orf54, HUS1B, FAT3, TIPARP, NELL2, NANP, FOXJ1,
ABRA, SYT11, UPK1A, TIPE3, ATOH8, LOC400548, CACNA1F, CXorf58, FLJ45079, AS3MT, CDKN2B, FUT5, IL5, LST1, GARIN5B, ZNF423, LOC100129917, HLF, LRRIQ1, TTBK1, OR2G2, CACNA2D4, UNC5D, SFTA3, SHISA3,
COG6, DAND5, KCNJ4, IDI2, HCG9, PCDHGB2, HUNK, LOC401387, TMEM273, BPIFA2, GSDMA, RTL9, B3GAT2, LIG4, CRACDL, WNT2B, DCP2, FCRLA, BCL6B, GRID2IP, NALCN, PLVAP, SH2D4B, CLPSL1, KLHL24,
KCNK2, CDX4, HEMGN, GNG2, FGF14, COL2A1, CAPN11, PIP5K1A, LOC440925, SLC25A2, ITIH2, BSN, OR2AE1, LINC02393, LDLRAD1, CDNF, GATAD2B, IFIT1, OR2H2, CCDC40, GPR141, CPLX2, LINC03124, LINC01465, PABIR3,
EFHC1, SLITRK1, MYF6, LOXL4, CCR7, DTNB, OLAH, PARD3B, ZNF783, CEP162, ALOX5AP, DCAF4L2, IRAG1, TOX, ELF5, ABCA6, VNN3P, ABCC6P1, CFAP90, THEM5, RNF175, SLC9C2, C11orf91, OR51E1, LOC441046,
ATP8B3, WNT3A, LHX5, PRM3, THNSL2, HOXD12, SNORA16B, ITIH3, CTSL3P, BTNL3, FBXL13, LAG3, CIB4, BGN, CHGA, TCEAL7, ADAMTS6, SLC9C1, STYXL2, ZNF391, DNAJC5B, APOBEC4, TSKS, SPTSSB, MTNR1A,
SELE, SRD5A2, LIMD2, CPZ, LOC400931, CATSPER2, IKZF3, TTPA, LRRC55, ADAMTS16, PRUNE2, C14orf119, LOC100129316, KRT36, IGIP, GLI1, PDE6C, LOC440117, MYOCD, XAGE3, VN1R1, VWA5B2, SNORA36B, ABCG8, TBC1D3B,
PTCHD4, AFM, ACP3, TMPRSS12, RAB33B, RRAGB, IL7R, GP1BA, IL22, PLXDC2, NTSR2, DSG4, MAP1A, PKIB, NCKAP5, ADGRF5, APOBR, SHANK2, BRPF3, WNT5B, IFNL3, NEBL, HAMP, TMEM89, ADGRA1,
SOX6, IL6R, TAL1, RNASE3, LOC253039, TCL1B, GPR65, GPR4, DKK4, CCL5, KLK13, RBM44, PRDM11, CYP26A1, PLEK, LYZL6, SEC14L3, CXCL14, PGLYRP3, XAF1, NTF4, ASPDH, PHGR1, TEX13A, ZNF347
